Gene list: BB-74-RX30_1uM
Species: Homo sapiens
Database: Harmonizome dataset NIBR DRUG-seq U2OS MoA Box Gene Expression Profiles
Description: Dose=1uM, N-[(5S)-6-[(2S)-2-[5-(4-fluorobenzoyl)pyridin-3-yl]pyrrolidin-1-yl]-5-[[(2S)-2-(methylamino)propanoyl]amino]-6-oxohexyl]-4-[4-[[(5S)-6-[(2S)-2-[5-(4-fluorobenzoyl)pyridin-3-yl]pyrrolidin-1-yl]-5-[[(2S)-2-(methylamino)propanoyl]amino]-6-oxohexyl]carbamoyl]phenyl]benzamide, Inhibitor of Apoptosis Proteins (IAP) Inhibitors targeting BIRC2 (Novartis, 53353531)
Link: https://pubchem.ncbi.nlm.nih.gov/compound/53353531
Set type: drug perturbation
Association: gene-drug perturbation associations by differential expression of gene following drug perturbation
Measurement: gene expression by RNA-seq

Increased expression (193):
PFN1, PDLIM4, GRINA, MMP9, ADRM1, RHOG, SELENOM, SNRPB, CDC20, MT2A, LSM7, GAPDH, TRIM47, TIMP1, IL32, IMPDH2, PES1, EIF3C, BOP1, SRMS, CST3, NDUFV3, TRAF1, ETV4, IFRD2,
PFDN2, PPDPF, POLR2I, ARPC4-TTLL3, EIF6, HMGA1, PEF1, PLEC, NME1, CCL5, HSP90AB1, IPO4, SNU13, EFHD2, RUVBL1, GPATCH4, ZNRD2, TNIP1, TRAP1, EIF3B, CAPN15, RPS15, TANK, TIMM44, LGALS1,
IFITM3, CLUH, TMEM147, CTSS, NFKBIE, CCNI, BUD31, SDC4, COX8A, NDUFA11, EXOSC4, EIF5AL1, ARMC6, HSD17B10, NOC4L, SAA2, ZNF593, IMP4, PHLDA2, NSUN5, EHD1, PRPF19, DDRGK1, YIF1A, FARSA,
MFSD2B, TINAGL1, PSMB6, SNRPA, SHBG, TNIP2, PTRH1, RNF223, BCAR1, NSMCE1, NAA10, GNB1L, MYH6, ATP5F1D, WDR46, BIRC3, DHX37, PUS1, PPM1G, RSL1D1, SMG5, KRT17, RANGAP1, TPM2, RRP1B,
TIMM50, MRPS11, LAS1L, ATP5MC1, NHP2, PKMYT1, CLTB, DCTPP1, RRP7A, SH3GLB2, CAVIN1, NFKB2, MAPKAPK3, MAGOHB, PTPRA, PLXNB2, FBL, MLF2, ALG3, SPHK1, SPTBN2, SLC27A4, MAPK12, IDH3G, ZYX,
NIBAN2, SEC61A1, TRIM56, PRPF8, RRP12, NOL12, MCRS1, TIMM13, TYK2, ILF2, SYNGR2, MRPL30, AURKAIP1, NPM3, SYNJ2, UBTD1, KATNB1, STX10, SLC52A2, NTMT1, NFKBIB, RPP21, MAP7D1, NOP16, CCT7,
DRC4, VPS28, MRPL4, DUS3L, RRP9, CAPNS1, HMOX2, QSOX1, FASTKD4, UCK2, DNAJC8, POLR2E, AXL, GALE, UBL7, TUFM, GET3, SPATC1L, RPS19BP1, MYBL2, ARFRP1, TRABD, ADGRE1, SHMT2, KRT18,
UPP1, EIF3G, ABHD14B, FOSL1, CIAO2B, ABHD14A-ACY1, SLC3A2, CD82, NOC2L, DNAJC17, PPP4C, TIMM17B, RPL37A, RPS5, HRNR, EMP3, ELOF1, CENPB

Decreased expression (421):
TMSB4X FTH1 IGFBP5 RPS12 TPM1 TPT1 CDKN1C BLOC1S6 GPRC5A CLPTM1L NACA TM7SF3 EEF1A1 ATP6AP1 CNN3 PRAME FGF1 RPS20 MAGED1 RUNX2 CITED2 RPL12 ALDH3B1 SWI5 ADGRG1
MPC2 NBEAL1 GLS2 PHLDA1 TRMT5 AKIP1 ANO2 GNAS RBP1 AHNAK2 CAV1 NCK2 MIEF2 RPS4X PCLO CLU ARLN CRYAB STMN1 GADD45B CLIC3 SPARC GGCT S100A10 TIMELESS
RPS8 APOBEC3C ARL3 FBN2 BMP4 SCX TNK2 SELENOW RPL13A SAC3D1 TFG SRSF8 EIF2S2 TSPAN3 RBM3 EDN2 NOAZFP RPL3 RPL11 TMSB10 ALDH1L1 PINK1 RPS17 PDLIM1 SSC4D
ZNF205 HSDL2 JPT1 ID1 ISCA1 CD9 CCDC142 COX17 TCP11L1 UQCRFS1 CYTH3 GYS1 ALPP ABLIM1 SEC23IP USP13 COA3 AOPEP UBE2V2 GSN SDHA IGFBP7 NDUFAF7 ATAD5 SYT12
PPP2R1B CCDC43 EID2 COX15 TIAM2 CTR9 SERPINE1 CRABP2 MAD2L1 NDN SMIM29 FAM47E-STBD1 CHST6 KANSL1 RPL9 PSEN2 WNT11 USP20 VMP1 RAPGEF2 GKN1 HS6ST1 RHOBTB3 CD99 RAB5IF
LANCL1 TPD52 PPM1D DAZAP2 LARP6 RPS3A MN1 TAOK1 SFXN1 LTAP1 SDHC HMGN3 RPL4 HBP1 MOB3B ZNF467 FAM229B SETD2 HP1BP3 TMEM106C LIX1L DNAJC1 PREX1 COX20 REEP5
CDK14 FSTL1 FCSK MED14 HOXB7 RAP1GDS1 CKAP2L TCEAL2 EEF1D FXYD6-FXYD2 ERH SVIP ARPC1A RABL3 ANXA10 CCDC152 MRFAP1 GRB10 ECI2 GMNN FAM120AOS SRSF5 WBP1L IDH2 NPC1
CIAO2A HTATIP2 CCDC90B RPL5 PRR5L SEMA6B GSTM3 ANXA7 CDCA2 TUBB6 AQR YES1 IL10RB SNX2 CTSL CPE EXO5 FOLR2 PLS3 COX6C ATG3 C1orf198 IMPA2 EIF3L MCM3
GAS6 HNRNPH2 KANK2 ENGASE PHTF1 ERBIN ZFAND6 RPL36AL UBXN2B GLG1 SRSF2 NCOA3 PKP3 USP6NL RPL32 THAP11 TRA2A ITGB1 NMRK1 GSTT2 RCAN2 TMED10 RYK RPL23A FOXS1
SACK1D NFATC3 KRT14 GDAP2 C14orf119 TMEM237 UBE3C CXCL14 ALMS1 CDKN2C TRIM7 CDK13 CABLES2 MAGED2 GP6 NIPSNAP3A CRELD2 TMEM126A LIN28A NMD3 BLOC1S2 MGMT RCAN1 SLC39A9 OIP5
PRPSAP2 PPIC METTL8 RAI1 TRIM13 BIRC5 RPUSD4 GLIS2 LIN7C LYN PSME4 BEX3 TP53INP1 ANXA1 PGM1 ENC1 HDAC11 KPNA3 TOP2A ACAA2 STIL FAM120B CDC42 EXT2 STRBP
NENF CARNMT1 SENP2 TTC38 GLRX5 LPIN1 IFT52 PLCXD1 PRKCA FAM168A AKR1B1 POLR2A DHRS7 MAGEA3 FAM53C CPA4 USP37 PRMT6 RGS9BP HOMER3 CREBL2 TP53I3 RSRC2 SUMO2 MAGEA1
SRSF4 MAGEA12 CEP95 OLFM1 HNRNPA2B1 NPC2 MEX3D PFKFB4 PAPOLA CHURC1-FNTB USP1 ZCCHC24 MUSK FKBP14 MACF1 WASHC5 ID3 RACGAP1 MFF SNRNP27 SUMO4 FAM219A DCBLD1 SYNCRIP SYNPO
PLEKHG2 FKBP9 CMAS ACSS2 MARCKSL1 GGPS1 DPY30 CSNK1G1 SLBP MAB21L4 CDKN1B FOCAD DDB2 HCFC1R1 NMT2 RNF103-CHMP3 ANXA5 SRSF6 DYNLL1 ASS1 MXI1 DYM CDKN2D SMIM10L1 ARL6IP1
ERN1 SURF6 TMEM183A LMTK2 PRELID2 BTN2A1 PSMA1 FAM120C KRIT1 ERP29 ATP6V1A U2SURP LIMD1 MPPE1 SGCB EPB41L1 CCZ1B VRK2 MOXD1 HINT1 SNRPC NAA30 HMGB2 MTPN LOC102724023
ACSL3 KRT10 ZNF503 PSMA5 VIM SDC2 C1QTNF12 FTSJ1 SLC20A2 FDFT1 LRMDA RPS23 TACR1 SH3BGRL MPLKIP MAGEH1 CDC25B ABHD4 DTL FUT8 LRRC75B XAGE1A BOD1 SPPL3 NRGN
PDE12 TSPAN6 WDR83 USF3 PPA1 MAPKAPK5 OLA1 PIP4P1 RPL26 SALL2 ZNF766 DNAJA4 MRPL41 TNS3 USP22 LUC7L3 XRCC5 E2F7 PRPSAP1 PPP1R10 COX7A2
